MGS395 Human biceps male after 12wk resistance training 24h post acute exercise v unexercised GSE24235
Homo sapiens, Enrichr library SysMyo Muscle Gene Sets

Study: GSE24235
Set type: genes differentially expressed in disease samples or models against controls
Resource: http://sys-myo.rhcloud.com/

Up-regulated or higher (8):
- CAVIN3 (caveolae associated protein 3)
- FAM216A (family with sequence similarity 216 member A)
- ITGAV (integrin subunit alpha V)
- LINC00702 (long independently transcribed non-coding RNA 702)
- MYBPH (myosin binding protein H)
- MYH10 (myosin heavy chain 10)
- NULL10
- TMEM158 (transmembrane protein 158)
